# Ritonavir_NCI-H23

Organism: Homo sapiens
Source: Harmonizome dataset Tahoe Therapeutics Tahoe 100M Perturbation Atlas
Set type: drug perturbation
Association: gene-drug perturbation associations by differential expression of gene following drug perturbation
Measurement: gene expression by RNA-seq

Ritonavir perturbation in NCI-H23 cell line (Tahoe Therapeutics)

Increased expression (100):
- AKAP12 (A-kinase anchoring protein 12)
- SLC2A3 (solute carrier family 2 member 3)
- ERO1A (endoplasmic reticulum oxidoreductase 1 alpha)
- HSP90AB1 (heat shock protein 90 alpha family class B member 1)
- HSP90B1 (heat shock protein 90 beta family member 1)
- ERRFI1 (ERBB receptor feedback inhibitor 1)
- ITPR2 (inositol 1,4,5-trisphosphate receptor type 2)
- ENO1 (enolase 1)
- KTN1 (kinectin 1)
- VMP1 (vacuole membrane protein 1)
- TPM3 (tropomyosin 3)
- KDM2A (lysine demethylase 2A)
- PCBP2 (poly(rC) binding protein 2)
- BNIP3L (BCL2 interacting protein 3 like)
- GOLGA4 (golgin A4)
- PPFIBP1 (PPFIB scaffold protein 1)
- HSPD1 (heat shock protein family D (Hsp60) member 1)
- GBE1 (1,4-alpha-glucan branching enzyme 1)
- GRAMD1B (GRAM domain containing 1B)
- HNRNPU (heterogeneous nuclear ribonucleoprotein U)
- CSNK1A1 (casein kinase 1 alpha 1)
- HSP90AA1 (heat shock protein 90 alpha family class A member 1)
- ATP11A (ATPase phospholipid transporting 11A)
- RPL37 (ribosomal protein L37)
- PABPC1 (poly(A) binding protein cytoplasmic 1)
- TMEM165 (transmembrane protein 165)
- STAT3 (signal transducer and activator of transcription 3)
- ITGB1 (integrin subunit beta 1)
- ZCCHC7 (zinc finger CCHC-type containing 7)
- P4HA1 (prolyl 4-hydroxylase subunit alpha 1)
- PGK1 (phosphoglycerate kinase 1)
- RAB6A (RAB6A, member RAS oncogene family)
- RERE (arginine-glutamic acid dipeptide repeats)
- PRELID2 (PRELI domain containing 2)
- ATXN1 (ataxin 1)
- CANX (calnexin)
- YBX1 (Y-box binding protein 1)
- GOLGB1 (golgin B1)
- TMEM41B (transmembrane protein 41B)
- AKAP9 (A-kinase anchoring protein 9)
- TPM4 (tropomyosin 4)
- COPA (coat protein complex I subunit alpha)
- FMNL2 (formin like 2)
- ITGA2 (integrin subunit alpha 2)
- PDIA3 (protein disulfide isomerase family A member 3)
- PDE4B (phosphodiesterase 4B)
- SEMA3C (semaphorin 3C)
- GFPT1 (glutamine--fructose-6-phosphate transaminase 1)
- KMT5B (lysine methyltransferase 5B)
- SSH2 (slingshot protein phosphatase 2)
- TJP1 (tight junction protein 1)
- NSD1 (nuclear receptor binding SET domain protein 1)
- OGA (O-GlcNAcase)
- ZNF638 (zinc finger protein 638)
- CHD1L (chromodomain helicase DNA binding protein 1 like)
- LDHA (lactate dehydrogenase A)
- RNF145 (ring finger protein 145)
- DDX17 (DEAD-box helicase 17)
- SOS2 (SOS Ras/Rho guanine nucleotide exchange factor 2)
- SRRM2 (serine/arginine repetitive matrix 2)
- TBK1 (TANK binding kinase 1)
- MNAT1 (MNAT1 component of CDK activating kinase)
- NGLY1 (N-glycanase 1)
- SCAF11 (SR-related CTD associated factor 11)
- PTP4A2 (protein tyrosine phosphatase 4A2)
- CDCP1 (CUB domain containing protein 1)
- ZNF292 (zinc finger protein 292)
- TAX1BP1 (Tax1 binding protein 1)
- AAK1 (AP2 associated kinase 1)
- APLP2 (amyloid beta precursor like protein 2)
- TM9SF3 (transmembrane 9 superfamily member 3)
- WNK1 (WNK lysine deficient protein kinase 1)
- NUP58 (nucleoporin 58)
- MDM2 (MDM2 proto-oncogene)
- PPIG (peptidylprolyl isomerase G)
- CALU (calumenin)
- PPP1R21 (protein phosphatase 1 regulatory subunit 21)
- CBFA2T2 (CBFA2/RUNX1 partner transcriptional co-repressor 2)
- SET (SET nuclear proto-oncogene)
- TMF1 (TATA element modulatory factor 1)
- RBM25 (RNA binding motif protein 25)
- SMAP1 (small ArfGAP 1)
- XPO1 (exportin 1)
- PKM (pyruvate kinase M1/2)
- ZNF148 (zinc finger protein 148)
- LMAN1 (lectin, mannose binding 1)
- RPS29 (ribosomal protein S29)
- SEC24A (SEC24 homolog A, COPII component)
- MGAT5 (alpha-1,6-mannosylglycoprotein 6-beta-N-acetylglucosaminyltransferase)
- RPLP0 (ribosomal protein lateral stalk subunit P0)
- SF3B1 (splicing factor 3b subunit 1)
- UBE2H (ubiquitin conjugating enzyme E2 H)
- ITSN2 (intersectin 2)
- USP24 (ubiquitin specific peptidase 24)
- FNDC3B (fibronectin type III domain containing 3B)
- UBA6 (ubiquitin like modifier activating enzyme 6)
- PDE4D (phosphodiesterase 4D)
- PLOD2 (procollagen-lysine,2-oxoglutarate 5-dioxygenase 2)
- DSPP (dentin sialophosphoprotein)
- PPME1 (protein phosphatase methylesterase 1)

Decreased expression (100):
VIM TMSB10 TFPI2 HERC4 HNRNPA2B1 YBX3 NABP1 TRIO SLC38A2 IGF1R HMGA2 KLF6 EGR1 PPP6R3 WNT2B EGFR PTPRN2 IMMP2L TXNRD1 PHLDB2 TM4SF1 RPL23 E2F3 STAT1 SRGAP1
ADAR THSD4 POLR2A GAPDH PNPT1 INTS6 BICD1 DDX5 CDK12 PTPRF AHNAK CRK PARP14 ASPM STC1 GNB1 ST7L LARP4B EIF2AK2 TPT1 RPS21 RPL12 DDAH1 ZNFX1 MTHFD1L
AEBP2 DNAH14 EXOC4 SETX ADIPOR2 RIGI GNAS IER3 THADA FLNA SHANK2 FARS2 ZSWIM6 AKT3 PFN1 TRIP12 SMYD3 DHFR RAD51B EIF3H IFIH1 SRSF6 ZFP36L1 CRY1 ANKRD17
MYPN NFE2L2 ATP5F1B PLSCR1 SUPT3H FBXO11 RICTOR TRIM56 SMAD3 KNTC1 OSMR ZC3HAV1 PHF3 GPHN NR4A1 STAT2 SCLT1 PMP22 WSB1 EHBP1 PPP1R10 TAS2R14 MOB1A SFPQ ZBTB7A
